Organism: Homo sapiens
Source: Enrichr library LINCS L1000 Chem Pert
Set type: genes differentially expressed after treatment with a drug or compound
Resource: https://clue.io/

Up-regulated or higher (49):
ADSS2, AFM, AHNAK, AKAP8L, AKT3, ANKRD12, APBB2, APOBR, APOE, ARL2BP, ARL4A, BCR, BNC2, CASKIN2, CCKAR, CENPM, CLCNKB, CRBN, CREB1, DBH, DENR, DMAC2, DTL, EP300, EPB41L2,
EPS8, FBXO24, GUF1, HNRNPD, HSPH1, IGHM, KCNK15, KCNMA1, KDM4A, KDM4B, MELK, MISP, NPAS1, NPBWR2, PMPCA, PTK2B, SMC1A, SNHG20, SYNGR3, TAPBPL, TGM2, ZNF93, ZNHIT1, ZRSR2

Down-regulated or lower (25):
ACTB, AHCYL2, ASMT, B4GALT7, BCAT1, BEND5, CCL18, CDC14B, COBLL1, COPZ2, DNPH1, DPY19L2P2, E2F2, ENPP1, FGA, GM2A, HTR2C, IGFBP1, ITCH, KRT5, MAP3K12, RETREG2, RXYLT1, TNIP1, URI1

Set: CPC006 HEPG2 6H-7b-cis-10.0
